Gene list: GPER knockdown 96h HA1E
Species: Homo sapiens
Database: Enrichr library L1000 Kinase and GPCR Perturbations
Set type: genes differentially expressed after knockdown, knockout, mutation or overexpression of the named gene
Resource: https://clue.io/

Up-regulated or higher (300):
ACSM1, COL4A3, WDR25, NXF2, WDR55, SMO, NEUROD6, AGGF1, FAIM2, QRICH1, IRS4, PEX12, APP, CEBPA, CADPS, HS6ST1, PIGF, AQP6, PADI4, ZSWIM1, ROS1, ACRV1, CFAP46, SCAPER, BTNL3,
MICOS10P1, PRKAA2, GLI2, TNP1, CCIN, KALRN, BRAF, WDR4, GRIN2A, KDM8, ZCCHC4, SLC66A3, MRPS14, HYDIN, ADGRG3, CHAT, PCYT1A, ARHGEF12, RPL35A, TAS2R14, CEP162, H2BC11, LINC03124, E2F6, GFI1B,
CRYBB2, GAD2, TMED10, PSORS1C1, CEP43, KDM4D, TREX2, CCN2, MYOM2, GLP1R, TP53BP1, MSH4, EPB41L4A-DT, NUDT7, DMC1, TMEM242, IL19, GGCX, ACTL7B, CT62, WWOX, TIMP1, SLC4A8, NPY2R, MSH6,
RAD17, DHX57, SPATA31C2, PIAS2, DPF3, NPC1, JAKMIP2, EPHA1, CHRNA10, ZNF236, DDX51, GRM6, PLCB2, DHDDS, EWSR1, SLC4A1AP, VAMP4, ZP2, MANEA, CCDC87, AFF1, CTAGE1, ACKR5, STRN, LILRA5,
ASIC2, TUBGCP4, CETN1, PKD2L1, TNKS2, SH2D4A, MYCN, DYRK1A, FFAR2, NOC4L, IFNA10, SARS2, BACH1, SLC5A4, OGFOD2, TMX2, ADAMTS8, IGLV6-57, GRIN1, GRIK5, GPR50, LRRC14, HOXD13, CCDC30, LGALS13,
DSTNP2, EPOR, NT5C2, HTR1E, EMX1, TRADD, LOC647070, RARS2, PRY, MAGEL2, HESX1, HSD3B1, SLC39A9, PLCL2, VPS13D, TRAK2, GNAO1, TAF7L, NSUN7, MADD, ASMTL-AS1, ACOX1, DPY19L1P1, ST7L, PIK3R3,
P2RY6, GNRH2, MYO7A, SYCP1, PLA2G2E, ZNF688, DZIP3, LMO4, CRIP1, NAA11, PCDHGA1, OR2S2, PTGER1, IBA57, TSPAN2, LOC339290, SPTB, SLC6A2, MCOLN1, TSPAN32, RPS14, IL33R, CCPG1, ZNRF4, CENPO,
ADRA1B, LIMS3, SLC30A3, IKBKE, KCNJ9, HCG9, TUBA8, MEGF9, RIPK2, COX10, CGGBP1, SCN5A, DCUN1D2, NEURL1, DNAAF8, MYCNOS, GATA2, ZCCHC14, ADAMTS13, CYLC1, DHODH, FOLR3, TMEM258, EFR3B, UTF1,
CREBZF, NFKB2, TDRD1, CASP5, MTMR8, ZNF839, HECTD3, TCP11, ULBP1, VAMP5, SPIDR, STOML1, TNKS, AKIRIN2-AS1, ADAM2, SLCO1A2, VPS51, DDX28, DISC1, LOC730227, THTPA, NAAA, CYB561, TECTA, GID4,
PPP2R2B, CASP8AP2, FOXJ3, SPAST, PRPF6, MIA2, GRM8, FLT3LG, DBF4B, STAM2, CACNA1F, ALLC, ZFR2, CEACAM4, ZNF175, GALR2, RBM19, ZNF224, CHMP1B, CDKL2, KIF5A, SNTB1, ZNF7, TRAV8-3, SLC25A30,
MED31, MSTN, VEGFD, ZCWPW1, MAP3K19, WDFY3, MAL, ADGRE3, KRT19P2, BOK, METTL2B, DOC2A, TCL6, SP1, EFCAB6, SHCBP1L, WNT2B, KIAA0087, FRAS1, HCG4B, CEP41, KCNV2, SUPT7L, LIAS, NCOA1,
ACVR1B, SEMA4F, ASCL3, ARK2N, SOCS7, CCSER2, QSER1, CACNB1, QTMAN, DIAPH3, NAB1, UBQLN3, TXK, CRYGD, H3C6, RAD52, SLC8B1, CEBPD, XIAP, MLL4, DNAH3, NPR3, RFX3, ALPI, ERC1

Down-regulated or lower (300):
HTR7, USP22, H2BC15, IGHA1, RND3, H2BC3, TRPC3, BMP8A, PRPF40A, HCFC1, ASIC4, CYRIB, RBM12B-AS1, TBC1D22A, GMEB1, SMAD9, PQBP1, RHBDL1, DGCR11, KRT35, KANK1, SLC12A4, ANXA7, HDGF, RYK,
KERA, CACNA1G, MTHFR, RGS11, RPS15, VPS13A, KLKB1, GRIN2D, MYEF2, MUSK, LINC02249, NDST3, ZFP69B, UBAP2L, LYPLA2P1, FLII, NFYA, BICDL1, COL13A1, SCN2B, CRYGB, LOC100130741, FGF8, NOL12, CAPN10,
AGR2, WRNIP1, GPR25, WWP2, MTNAP1, LOC145678, ZNF484, SMARCD2, PHLDB1, YARS2, H2AP, CALD1, KPLCE, IL25, MOS, TOP3A, CCDC28B, LOC100131825, EXO5, LTA, GLRA1, GIPR, RNF6, ERC2-IT1, ZKSCAN3,
REEP2, CTDSP1, PRP4K, ADAM19, GRK1, GCAT, CCT8L2, TNFRSF13B, JUN, CBLIF, SAA3P, PTPN18, TRIB3, COL19A1, IPPK, TEX28, CNPPD1, WDR11, CLDN14, FAT1, AMELY, LAT2, BAK1, KREMEN2, GTSE1,
OSBPL7, FGF22, GOSR2, ALX4, CRX, KIR3DX1, LIMD1, GABRR2, ZMYM4, ZNF549, LZTS1, DHX30, BAZ2A, TBL1Y, IST1, TTC4, SYNGR4, CHRNA4, TAGLN, HTR3B, DCAF8, GJA9, KCNH6, SLC16A10, CD44,
QPCTL, IFNA6, GBX2, HLA-DOA, LPL, IL4, KISS1, TXNDC9, ABCC8, FLJ11710, KRTAP5-9, TNR, TWF2, RAB26, TLL2, EXOG, F10, ZNF35, NF2, CYP2A7P1, KCNE2, POLDIP3, OR7C1, TACR1, UTP18,
ZIC4, MYT1, VIM, ANXA2P3, PSPN, SCMH1, NCDN, LTB4R2, PI4KB, ZNF227, KRT32, NT5M, FBXL18, STAMBPL1, TCP10L3, ISCA1, CRYAA, GTF3C5, OCLM, PDE11A, ACHE, PPIA, L3MBTL1, RTL10, ARPP19,
ID2B, EFNA5, SREBF2, SLC25A17, ATXN2L, APTX, CHMP1A, H1-6, AVPR2, ZFP2, PROC, PCDH1, CDC45, RPS6, SARDH, MMP20, PDZD7, HTR3A, IL3, KRT84, KCNA2, NCOR1, SLC2A4, ETV2, MC1R,
DNAJB12, SIM2, GNL2, SERGEF, GPATCH3, RHEB, KSR1, RAI14, ATG10, RAI1, ATXN3, POU3F4, MYO5A, SPATA6L, CABP2, DNM1L, ZNF335, ICMT, GNAT1, TMEM222, CALCR, SCLY, HSF4, LSM12, DENND6B,
PLK4, ZNF442, TTLL3, HNF1A, P2RX6, CDC25A, HES2, PCNX2, PEF1, KNL1, TRAF2, BICD2, NEUROD4, LRAT, SMARCD1, PPARA, DSTYK, DCAKD, HTR7P1, PRRG2, PVT1, ASMT, KIF1C, LILRP2, CPLANE2,
CHST10, JAK3, TAF2, ZNF362, LSAMP, RGS12, MC3R, LOC100131298, ARHGAP1, ZHX3, JPT2, TBX1, TRIM17, PIK3R4, DDX47, ATXN10, ASB1, ETV3, AFF3, ZBED4, H2BC14, ALX3, ATP4B, IRGQ, SRCAP,
TIMM17A, B9D1, RIC8A, OR1F2P, PSMD1, TRMU, SLC25A4, CMA1, FLJ13224, NDUFAF5, STAB2, ADARB1, KCNA4, CTNNBIP1, GPX5, MCRS1, DRG2, ZNF460, NUP50, CNDP2, CHD4, KRT37, ZBTB1, CDKL5, ATG16L1
